# c-Kit-IN-1_SHP-77

Organism: Homo sapiens
Source: Harmonizome dataset Tahoe Therapeutics Tahoe 100M Perturbation Atlas
Set type: drug perturbation
Association: gene-drug perturbation associations by differential expression of gene following drug perturbation
Measurement: gene expression by RNA-seq

c-Kit-IN-1 perturbation in SHP-77 cell line (Tahoe Therapeutics)

Increased expression (100):
- GPC6 (glypican 6)
- GBE1 (1,4-alpha-glucan branching enzyme 1)
- ADARB2 (adenosine deaminase RNA specific B2 (inactive))
- CNTNAP2 (contactin associated protein 2)
- TRIO (trio Rho guanine nucleotide exchange factor)
- DTNA (dystrobrevin alpha)
- ITPR2 (inositol 1,4,5-trisphosphate receptor type 2)
- SDK1 (sidekick cell adhesion molecule 1)
- NDRG1 (N-myc downstream regulated 1)
- LINGO2 (leucine rich repeat and Ig domain containing 2)
- AGMO (alkylglycerol monooxygenase)
- PTK2 (protein tyrosine kinase 2)
- MSI2 (musashi RNA binding protein 2)
- PRKDC (protein kinase, DNA-activated, catalytic subunit)
- LSAMP (limbic system associated membrane protein)
- TUSC3 (tumor suppressor candidate 3)
- SNTG1 (syntrophin gamma 1)
- PTPRN2 (protein tyrosine phosphatase receptor type N2)
- GMDS (GDP-mannose 4,6-dehydratase)
- HNRNPU (heterogeneous nuclear ribonucleoprotein U)
- NUP58 (nucleoporin 58)
- HDAC9 (histone deacetylase 9)
- RORA (RAR related orphan receptor A)
- PALM2AKAP2 (PALM2 and AKAP2 fusion)
- SCFD2 (sec1 family domain containing 2)
- ERRFI1 (ERBB receptor feedback inhibitor 1)
- GRB10 (growth factor receptor bound protein 10)
- ROBO1 (roundabout guidance receptor 1)
- FAF1 (Fas associated factor 1)
- HIVEP2 (HIVEP zinc finger 2)
- TENM1 (teneurin transmembrane protein 1)
- ZFAND3 (zinc finger AN1-type containing 3)
- KCNQ5 (potassium voltage-gated channel subfamily Q member 5)
- NELL1 (neural EGFL like 1)
- IGFBP5 (insulin like growth factor binding protein 5)
- NRG1 (neuregulin 1)
- KIF26B (kinesin family member 26B)
- BIRC6 (baculoviral IAP repeat containing 6)
- CXCL8 (C-X-C motif chemokine ligand 8)
- PGK1 (phosphoglycerate kinase 1)
- MACF1 (microtubule actin crosslinking factor 1)
- PPP2R2A (protein phosphatase 2 regulatory subunit Balpha)
- PALS2 (protein associated with LIN7 2, MAGUK p55 family member)
- FAT1 (FAT atypical cadherin 1)
- GULP1 (GULP PTB domain containing engulfment adaptor 1)
- WDR45B (WD repeat domain 45B)
- DNM3 (dynamin 3)
- ZNF804A (zinc finger protein 804A)
- ADGRL3 (adhesion G protein-coupled receptor L3)
- FNDC3B (fibronectin type III domain containing 3B)
- NBEA (neurobeachin)
- GPATCH2L (G-patch domain containing 2 like)
- ZMAT4 (zinc finger matrin-type 4)
- PLCB1 (phospholipase C beta 1)
- TSHZ2 (teashirt zinc finger homeobox 2)
- AGAP1 (ArfGAP with GTPase domain, ankyrin repeat and PH domain 1)
- MDGA2 (MAM domain containing glycosylphosphatidylinositol anchor 2)
- CLSTN2 (calsyntenin 2)
- TAF1D (TATA-box binding protein associated factor, RNA polymerase I subunit D)
- KPNB1 (karyopherin subunit beta 1)
- MIPOL1 (mirror-image polydactyly 1)
- APP (amyloid beta precursor protein)
- PUM3 (pumilio RNA binding family member 3)
- NF1 (neurofibromin 1)
- WDR43 (WD repeat domain 43)
- SLC5A3 (solute carrier family 5 member 3)
- IPO5 (importin 5)
- EYA2 (EYA transcriptional coactivator and phosphatase 2)
- TARS1 (threonyl-tRNA synthetase 1)
- SQSTM1 (sequestosome 1)
- PRRC2B (proline rich coiled-coil 2B)
- ZC3H12B (zinc finger CCCH-type containing 12B)
- EPHA6 (EPH receptor A6)
- GPHN (gephyrin)
- GRIK5 (glutamate ionotropic receptor kainate type subunit 5)
- ATP11A (ATPase phospholipid transporting 11A)
- XPO6 (exportin 6)
- GNL3L (G protein nucleolar 3 like)
- RPTOR (regulatory associated protein of MTOR complex 1)
- MDN1 (midasin AAA ATPase 1)
- CADM1 (cell adhesion molecule 1)
- ATP2B1 (ATPase plasma membrane Ca2+ transporting 1)
- EIF3H (eukaryotic translation initiation factor 3 subunit H)
- NCOR1 (nuclear receptor corepressor 1)
- BMERB1 (bMERB domain containing 1)
- HNRNPA1 (heterogeneous nuclear ribonucleoprotein A1)
- MYH9 (myosin heavy chain 9)
- DST (dystonin)
- GPAT4 (glycerol-3-phosphate acyltransferase 4)
- PRRC2C (proline rich coiled-coil 2C)
- URB1 (URB1 ribosome biogenesis factor)
- YTHDF3 (YTH N6-methyladenosine RNA binding protein F3)
- HUWE1 (HECT, UBA and WWE domain containing E3 ubiquitin protein ligase 1)
- KLHL29 (kelch like family member 29)
- DGKB (diacylglycerol kinase beta)
- HSPA8 (heat shock protein family A (Hsp70) member 8)
- SLC4A7 (solute carrier family 4 member 7)
- FMNL2 (formin like 2)
- ARHGAP5 (Rho GTPase activating protein 5)
- GARS1 (glycyl-tRNA synthetase 1)

Decreased expression (100):
PDE10A, PTMA, TOP2A, CENPF, GAPDH, GRIK1, CALCA, FTL, SLC7A2, MBNL2, TNRC6B, SASH1, HSP90AA1, RB1CC1, MT2A, SGIP1, CPE, IRS2, SNAP25, RPS6, NCKAP5, CACNA1D, TENT5A, SMOC1, REV3L,
MIS18BP1, SINHCAF, RPS8, EGR1, SYT1, RAD21, POTEF, PCCA, AFF1, RPS27A, ARB2A, RICTOR, NUCKS1, SYT4, FOXN3, IFI6, RTN4, RIT2, MYCBP2, ARL6IP1, NFIA, G2E3, ZMYND8, PCSK1, RPL8,
RNF19A, PKM, RNF213, FOXP1, ZNF292, MAML3, NIPBL, STMN1, TFDP2, KLHL24, KCND2, TAX1BP1, B2M, RPL19, S100A9, RPS3, FOS, ISG15, FOXC1, CDH12, RPLP1, NIPSNAP2, ATP5F1E, PEG10, TCF7L2,
TPT1, FTH1, FGF14, PSMA7, AKAP10, HMGB2, PPARGC1A, BBX, NUF2, CNKSR3, ATP8B1, ESRRG, DNAH5, GPRIN3, VGF, TMSB10, RERE, ETV1, UQCRB, RPS21, UBC, PITPNC1, SMAD9, IGF1R, CALM2
